CPC006 WSUDLCL2 6H-BRD-K19295594-11.1
Homo sapiens, Enrichr library LINCS L1000 Chem Pert

Set type: genes differentially expressed after treatment with a drug or compound
Resource: https://clue.io/

Up-regulated or higher (119):
- AAK1 (AP2 associated kinase 1)
- ADAM10 (ADAM metallopeptidase domain 10)
- ADCY2 (adenylate cyclase 2)
- ADH5 (alcohol dehydrogenase 5 (class III), chi polypeptide)
- AKAP13 (A-kinase anchoring protein 13)
- ALPG (alkaline phosphatase, germ cell)
- ANP32A (acidic nuclear phosphoprotein 32 family member A)
- AP2S1 (adaptor related protein complex 2 subunit sigma 1)
- APEH (acylaminoacyl-peptide hydrolase)
- ARHGAP25 (Rho GTPase activating protein 25)
- ARHGEF3 (Rho guanine nucleotide exchange factor 3)
- ARL6IP4 (ARF like GTPase 6 interacting protein 4)
- ASAP2 (ArfGAP with SH3 domain, ankyrin repeat and PH domain 2)
- ASGR1 (asialoglycoprotein receptor 1)
- ASRGL1 (asparaginase and isoaspartyl peptidase 1)
- ATP2B2 (ATPase plasma membrane Ca2+ transporting 2)
- ATP2C1 (ATPase secretory pathway Ca2+ transporting 1)
- AURKA (aurora kinase A)
- AXIN1 (axin 1)
- BCL2L14 (BCL2 like 14)
- BTF3P11 (basic transcription factor 3 pseudogene 11)
- C2CD2L (C2CD2 like)
- C2CD5 (C2 calcium dependent domain containing 5)
- C5 (complement C5)
- CA14 (carbonic anhydrase 14)
- CAPN10 (calpain 10)
- CAT (catalase)
- CBLL1 (Cbl proto-oncogene like 1)
- CCL25 (C-C motif chemokine ligand 25)
- CDH3 (cadherin 3)
- CDHR1 (cadherin related family member 1)
- CEP76 (centrosomal protein 76)
- CETN1 (centrin 1)
- CIZ1 (CDKN1A interacting zinc finger protein 1)
- CLTA (clathrin light chain A)
- CMAS (cytidine monophosphate N-acetylneuraminic acid synthetase)
- CPA4 (carboxypeptidase A4)
- CPED1 (cadherin like and PC-esterase domain containing 1)
- CPNE6 (copine 6)
- CSN1S1 (casein alpha s1)
- CSNK1A1 (casein kinase 1 alpha 1)
- CYP2J2 (cytochrome P450 family 2 subfamily J member 2)
- DCAF10 (DDB1 and CUL4 associated factor 10)
- DLGAP4 (DLG associated protein 4)
- DNAH9 (dynein axonemal heavy chain 9)
- DNTTIP2 (deoxynucleotidyltransferase terminal interacting protein 2)
- DRD2 (dopamine receptor D2)
- DYNC2LI1 (dynein cytoplasmic 2 light intermediate chain 1)
- DYRK1B (dual specificity tyrosine phosphorylation regulated kinase 1B)
- EIF4B (eukaryotic translation initiation factor 4B)
- ELOC (elongin C)
- EPOR (erythropoietin receptor)
- EPS8L1 (EPS8 signaling adaptor L1)
- ERC2 (ELKS/RAB6-interacting/CAST family member 2)
- ERLIN1 (ER lipid raft associated 1)
- FAM13B (family with sequence similarity 13 member B)
- FAM20B (FAM20B glycosaminoglycan xylosylkinase)
- FBXO9 (F-box protein 9)
- GBP2 (guanylate binding protein 2)
- GREM2 (gremlin 2, DAN family BMP antagonist)
- GRID2 (glutamate ionotropic receptor delta type subunit 2)
- GRN (granulin precursor)
- HDC (histidine decarboxylase)
- HLF (HLF transcription factor, PAR bZIP family member)
- HTR3A (5-hydroxytryptamine receptor 3A)
- IFNA2 (interferon alpha 2)
- IL16 (interleukin 16)
- INHBE (inhibin subunit beta E)
- IREB2 (iron responsive element binding protein 2)
- IRF1 (interferon regulatory factor 1)
- JUN (Jun proto-oncogene, AP-1 transcription factor subunit)
- KBTBD2 (kelch repeat and BTB domain containing 2)
- KCNJ12 (potassium inwardly rectifying channel subfamily J member 12)
- LHCGR (luteinizing hormone/choriogonadotropin receptor)
- LOC220594
- MAIP1 (matrix AAA peptidase interacting protein 1)
- NOP14-AS1 (NOP14 antisense RNA 1)
- NPY (neuropeptide Y)
- NR3C1 (nuclear receptor subfamily 3 group C member 1)
- NUP88 (nucleoporin 88)
- PLOD2 (procollagen-lysine,2-oxoglutarate 5-dioxygenase 2)
- PLP1 (proteolipid protein 1)
- PLS3 (plastin 3)
- PLSCR2 (phospholipid scramblase 2)
- PLVAP (plasmalemma vesicle associated protein)
- PLXDC1 (plexin domain containing 1)
- PLXNA1 (plexin A1)
- PLXNB1 (plexin B1)
- PODXL (podocalyxin like)
- POLR3F (RNA polymerase III subunit F)
- POP5 (POP5 ribonuclease P/MRP subunit)
- PPEF2 (protein phosphatase with EF-hand domain 2)
- RIMS2 (regulating synaptic membrane exocytosis 2)
- RNASEH2A (ribonuclease H2 subunit A)
- RPL31 (ribosomal protein L31)
- RRP8 (ribosomal RNA processing 8)
- SERPINB3 (serpin family B member 3)
- SIKE1 (suppressor of IKBKE 1)
- SLC22A1 (solute carrier family 22 member 1)
- SLC27A3 (solute carrier family 27 member 3)
- SLC29A1 (solute carrier family 29 member 1 (Augustine blood group))
- SLC30A10 (solute carrier family 30 member 10)
- SLC35E2A (solute carrier family 35 member E2A (pseudogene))
- SLC38A6 (solute carrier family 38 member 6)
- SLC38A7 (solute carrier family 38 member 7)
- SPPL2B (signal peptide peptidase like 2B)
- SQLE (squalene epoxidase)
- SRC (SRC proto-oncogene, non-receptor tyrosine kinase)
- SRPK3 (SRSF protein kinase 3)
- STUM (stum, mechanosensory transduction mediator homolog)
- STX1A (syntaxin 1A)
- TRIB3 (tribbles pseudokinase 3)
- TRIM13 (tripartite motif containing 13)
- TUBB6 (tubulin beta 6 class V)
- UBE2C (ubiquitin conjugating enzyme E2 C)
- VAPB (VAMP associated protein B and C)
- WASHC3 (WASH complex subunit 3)
- ZNF821 (zinc finger protein 821)
- ZXDB (zinc finger X-linked duplicated B)

Down-regulated or lower (73):
NEMP1, ABHD2, KLHL27, ZNF586, ARHGAP33, MTCL1, TNK2, TBC1D16, KBTBD11, ZNF10, ATRX, IQSEC3, IGHM, ASPA, YRDC, BLTP2, ALOX5AP, BAG3, PLA2G2E, WASHC4, NTRK2, RAB11FIP2, KLHL20, LIMK2, DCAF6,
VAMP3, IL17RC, CCL5, UBE3C, TDRD3, CENPC, PFKL, NR2E3, GZMK, FBXO11, PPWD1, AGAP2, ATXN7L1, ERG, EHMT1, GUF1, AOX1, BSPRY, TPSB2, VIPAS39, IDUA, AMN, TOX4, IL13RA1, MELK,
IGFBP1, KCNJ1, TBC1D1, FAM53B, DAPK1, SUB1, LDB3, OGG1, CTNNAL1, NPAS2, ACO2, KRIT1, TNFRSF11B, EML3, PVALB, IFRD1, APOOL, CORO1A, HSPH1, PRPF18, PVR, TMPRSS3, MAP1LC3B
